# UBA3

Organism: Homo sapiens
Source: Enrichr library LINCS L1000 CRISPR KO Consensus Sigs
Set type: genes differentially expressed after knockdown, knockout, mutation or overexpression of the named gene
Resource: https://maayanlab.cloud/sigcom-lincs/#/Download

Up-regulated or higher (243):
ABHD4, ACKR3, ACLY, ACOT9, ACTA1, ADAM19, ADM, AHNAK, AHNAK2, AHR, AKAP12, AKR1B10, ALCAM, ALDH3A1, ALDH3A2, ALG8, AMACR, ANOS1, AP2B1, AQP1, ARAP2, ARPC2, AZGP1, BAMBI, BCL2A1,
BST2, C4BPA, CASP2, CAV1, CCL20, CCN1, CCNA1, CD163, CD200, CD36, CD93, CD99, CDC42SE1, CDK5R1, CEACAM5, CEACAM6, CES1, CHP1, COCH, COL5A2, CPM, CRABP1, CRK, CSF1R, CST1,
CST3, CTSH, CXCL1, CXCL2, CXCL5, CXCL8, DACT1, DCUN1D4, DDX3Y, DNAJA3, DNAJC7, DST, ECHDC2, EEF1A2, EGR1, EGR3, EIF1, EIF1AY, EIF5A, EPHA4, EPHX1, EZR, F13A1, F3, FADS2,
FHL1, FNDC3B, FOSB, GATM, GJA1, GLRX, GOLGA8H, GPC4, GREM1, GRIA2, GSTP1, HERC6, HEY1, HLA-DRA, HMGCS1, HNRNPL, HOPX, HPGD, HSD17B6, HSPB1, HSPB8, IDS, IFI27, IFI44L, IFI6,
IFIT1, IFIT3, IFITM1, IL1RN, IRF9, ISG15, ITGA7, JCHAIN, JUNB, KDM5A, KDM5D, KLF2, KLF4, KLK10, KRT6A, LAMB2, LAMP3, LCP1, LGALS1, LGR5, LMO3, LRP10, LRRC37A3, LSM5, LXN,
MAF, MAFB, MAP2K6, MAP4K4, MBNL2, MDFIC, MEF2C, MKNK2, MLPH, MMP1, MMP10, MPPED2, MS4A4A, MX1, MX2, MYL1, MYO1B, NCF2, NID1, NMI, NPEPL1, NPIPB3, NR1H2, NRCAM, NUPR1,
NUTF2, OAS1, OAS2, OAS3, OLFML2A, OPHN1, OPN3, PAK1, PARP8, PCSK5, PDZD2, PEA15, PHC3, PHLDA2, PLD3, PLEKHA5, PMP22, PPID, PPP1R15A, PPP3R1, PRAME, RAPGEF2, RARRES2, RBBP5, RCBTB2,
RHOBTB3, RNASE1, RNASE6, RPL36, RPS4Y1, RSAD2, RSF1, RTN2, S100A10, S100A8, S100A9, SCD5, SCGB1D2, SCGB2A1, SCGB2A2, SEL1L3, SELENOP, SERPINB2, SERPINB9, SERPINF1, SERPING1, SERPINH1, SFTPA2, SFTPB, SFTPC,
SFTPD, SGK1, SLC47A1, SLC7A11, SLC7A5, SMPX, SMYD3, SNX10, SOX4, SP110, SPINK2, SPON2, SPTBN1, SSR3, STARD13, STAT6, STXBP6, TCTA, TCTN2, TFF3, TFPI, TGFBI, TMEM158, TMEM87A, TNFSF10,
TNNC1, TNNI1, TNNT1, TPBG, TRIM16, TSC22D1, TSPAN8, TTC17, TTN, TYROBP, USP18, USP9Y, XAF1, YBX3, ZBTB20, ZNF426, ZNF589, ZNF652

Down-regulated or lower (244):
ANP32B, E2F2, PRKAR2B, PCLO, AK1, VDR, FBLN5, TMEM135, MPP1, FOXG1, SLC6A8, EFHD1, ID1, SLC39A4, SAP30, TESC, CCL5, MYBL1, HLTF, KIF14, MAP3K3, PTGER3, INA, TXNDC9, VPS72,
LDOC1, MLH1, KRT14, DCLRE1C, NSL1, SOAT1, SLC30A5, BBOF1, CHMP6, HLA-DQA1, TACC2, CYFIP2, SNAP25, HOXC6, EXOSC4, PCSK1N, ACVR1B, PANK2, ECHS1, DLGAP5, UGP2, MAPKAPK5, STMN1, AKTIP, LAPTM4B,
CYCS, ZNF423, OAT, CDH16, IFRD2, PDCD4, MSMB, DHRS2, TMX4, CD3D, GINS2, EIF1AX, SHMT1, HOXC4, TMEM106C, UBL4A, SPOCK2, TMT1A, CHST12, AMDHD2, SPTSSA, CPS1, DHCR24, PTX3, SIRT3,
F5, PRB3, ARHGAP29, HIC2, IL15, OGFOD3, MLF1, PSRC1, PLCB1, HTRA1, IDH2, BDH1, B4GALT5, UBE2E3, HMMR, MAOB, BICC1, GZMK, DLK1, RBP4, CCNE2, CDS2, NCAPG, COL9A2, HYOU1,
ACAT2, HADHB, POLE, IKZF1, SRM, RPA3, ARG2, SULF1, P3H4, NXT1, SMC2, VCAM1, CEACAM8, SYCP2, IRX5, CXCL9, ABCC4, PDE10A, HEBP1, XPNPEP1, NHERF1, CPT1A, CETN2, EEF1E1, ATRN,
MUC16, SORL1, GTSE1, GSTM3, DAXX, PDGFRL, PLAAT4, KIF11, PRPF4, ESPL1, PTPRCAP, COL9A3, IL1R1, UAP1, ALB, MPC1, ACSF2, CYP1B1, SCG5, FBXO5, LTB, DEFA4, ACADM, CD8A, ITGBL1,
ATP2A3, NCAPD2, SLC35A3, FAM171A1, NASP, DTL, PFN2, PTGES, TBC1D16, ADD3, SRPX, CXCL12, IGFBP1, RMI1, APMAP, TARP, FGFR3, DNAJC12, FBP1, SLC38A1, ALAS2, NADK, CEP55, SNRPB, IFNG,
RAB40B, STK10, GOT1, FOXC1, LTBP1, VTCN1, OGDHL, COMP, PERP, KDM6A, CRISP3, AURKB, ZNF185, PAMR1, PCNA, UXS1, HBD, SC5D, VBP1, SOCS5, HMGB3, TMEM187, NDC80, PIP, MT1F,
TNFAIP8, ERLIN1, PIK3CD, LSM6, CKB, MRTFB, WIPI1, PHTF2, KIF2C, EPCAM, ADCY1, FBN2, CASP10, SFRP1, TYMS, KDELR3, CD9, TMEM243, KIF1B, PAEP, ANPEP, KIF20A, TIMM17B, COL6A3, L1CAM,
TMEM50B, IL6ST, HOXC10, GCH1, CRISPLD2, THBS4, NSDHL, PUDP, CD2, SMC1A, LYPD1, PRKCZ, POGLUT2, GOLGA8A, GIN1, PBK, CP, CCNF, INPP5A
